Set: CPC019 PC3 24H-BRD-K64366758-10.0
Species: Homo sapiens
Database: Enrichr library LINCS L1000 Chem Pert
Set type: genes differentially expressed after treatment with a drug or compound
Resource: https://clue.io/

Up-regulated or higher (13):
GRID2, DEFB1, HIC2, CDHR1, L1CAM, RFX1, BIRC3, APEH, SNCA, CLCNKB, ADH5, SNHG20, TJP1

Down-regulated or lower (12):
ZSCAN2, ZNF91, CLEC1B, PSME2, GUCY1A2, CTBP2, ALDH9A1, TIMM17B, ENPP4, DFFB, LSM14A, DSG2
